# CPC016 A375 6H-ag 957-10.0

Organism: Homo sapiens
Source: Enrichr library LINCS L1000 Chem Pert
Set type: genes differentially expressed after treatment with a drug or compound
Resource: https://clue.io/

Up-regulated or higher (39):
- AHCYL2 (adenosylhomocysteinase like 2)
- AKAP8L (A-kinase anchoring protein 8 like)
- ALDH18A1 (aldehyde dehydrogenase 18 family member A1)
- ALDH3A2 (aldehyde dehydrogenase 3 family member A2)
- ALDOB (aldolase, fructose-bisphosphate B)
- AMZ2 (archaelysin family metallopeptidase 2)
- APOE (apolipoprotein E)
- BSPRY (B-box and SPRY domain containing)
- C5 (complement C5)
- CAT (catalase)
- CCND2 (cyclin D2)
- CDHR1 (cadherin related family member 1)
- CDK11A (cyclin dependent kinase 11A)
- CNGB3 (cyclic nucleotide gated channel subunit beta 3)
- CORO1A (coronin 1A)
- DICER1 (dicer 1, ribonuclease III)
- EI24 (EI24 autophagy associated transmembrane protein)
- EP300 (EP300 lysine acetyltransferase)
- ESR1 (estrogen receptor 1)
- FABP5 (fatty acid binding protein 5)
- GNRHR (gonadotropin releasing hormone receptor)
- HSP90B1 (heat shock protein 90 beta family member 1)
- IGHM (immunoglobulin heavy constant mu)
- IL16 (interleukin 16)
- MTMR7 (myotubularin related protein 7)
- NREP (neuronal regeneration related protein)
- NRIP3 (nuclear receptor interacting protein 3)
- ODR4 (odr-4 GPCR localization factor homolog)
- P4HA2 (prolyl 4-hydroxylase subunit alpha 2)
- PHGDH (phosphoglycerate dehydrogenase)
- PMM2 (phosphomannomutase 2)
- POLD4 (DNA polymerase delta 4, accessory subunit)
- PTK2B (protein tyrosine kinase 2 beta)
- SMC1A (structural maintenance of chromosomes 1A)
- SYNGR3 (synaptogyrin 3)
- TMEM258 (transmembrane protein 258)
- TRPM3 (transient receptor potential cation channel subfamily M member 3)
- WASHC3 (WASH complex subunit 3)
- ZNF586 (zinc finger protein 586)

Down-regulated or lower (15):
ADAM17, AGK, AKT1, BICD1, CAPN10, CCNC, CD63, CDKN2D, COPS7B, CPSF7, DAXX, DSN1, EYA2, HOOK1, PSMC6
